Organism: Homo sapiens
Source: KnockTF
Method: differential expression after knockdown or knockout of a transcription factor or cofactor; direction is not given

Most changed genes, in the source's order (500):
COXFA4L3, IFI6, MATN3, RBM24, APOD, NELL2, BAX, AKR1C3, BST2, ASCL1, ANKRD36B, SLC39A7, AGR3, HTRA1, NR1D2, SACS, UBE2S, FREM2, POLR1G, ENC1, EGR2, SGO2, KLK11, BSG, PSENEN,
NFKBIZ, MAD2L2, ARMCX2, FOXI1, STT3A, OTUD6B, TMEM160, RPS6KA3, ZNF750, H4C5, LAMC1, OSTM1, GHR, MAP4K3, UBN1, RAI14, ARRDC3, TNFRSF21, TXNIP, KRTAP4-5, GPAT3, SHISA2, HPDL, APPL2, SLC16A2,
FICD, GABBR2, MAN1A1, RRP15, SLK, SERP1, HDX, PUS7, SCUBE2, LRP8, TAF1D, SERTAD3, EML1, KIF22, PIGW, GFPT1, FGF13, KDM1B, ATP7B, MALAT1, PM20D2, TGFBI, CRISPLD1, RPS6KC1, PRMT3,
WNT2B, ADAM2, PPP4C, TMEM268, C5AR1, CEACAM6, REEP3, ARL2, MIGA1, HES4, DNAJB6, CENPE, CIMAP1D, RAI2, PRRG1, FRK, PSAT1, ACSL1, CENPM, DDX55, PRKX, CPLX1, FAIM, RAB39B, PSMC3,
PKD2, IGSF1, MARK2, CALCR, NAGK, IFI27, SYBU, ARPC4, TFF3, PRKAR2B, RCN1, RSPH1, CLIC3, ABCB10, GPR158, KLF4, HOMER1, RFXANK, TROAP, GCLM, PPID, FAR1, GMCL1, PCDHB16, SLC25A46,
DLGAP5, KIFC1, ISOC2, EFR3A, AGL, KIF2C, ZNF687, MYDGF, DHPS, PPP1R15B, KLK6, BRD2, NIPSNAP3A, BCL7C, C12orf75, CHAC1, VLDLR, ADAMTS19, CHAC2, GAS2L3, TGIF2, PTTG1, ID1, ATP11C, SOCS6,
SLC25A43, SLC25A32, GEMIN5, AP1S1, PARP6, TTC7B, NUS1, CHMP4B, FABP5, RASL11A, CENPA, SOX11, KLHDC3, IFI35, HCP5, MOCS2, EEF1D, TSPAN4, SYNGR3, UAP1L1, GLCE, ZNF738, SLC37A4, NFE2, RRAGD,
H3-3A, DCXR, CHCHD10, SCNN1D, FZD7, TMEM123, ERO1A, VANGL2, SGMS1, PRMT6, ALKBH6, GPR87, PLEKHH1, WASHC4, ATP2A3, MICALL1, NTN3, EAF1, MMP9, FLRT3, MAP2, MVD, GNE, DDX11, ACADM,
PCDHB14, IRF9, IFRD1, CPOX, PPIB, RLN2, BANF1, TSEN2, NCKAP5, H3C2, CCDC106, PRNP, FANCI, ZCCHC9, C12orf60, LIAT1, TPRA1, RPL39L, PPM1B, UBE2M, NUSAP1, IFI44, CAPN2, CARNMT1, UBP1,
NPM3, CKS2, DRAM1, XK, ABCE1, TMEM64, CBLL1, AP2S1, PRDX5, FOXA1, ITM2A, ERLIN2, TK1, SCAND1, BBX, IL20, CS, VPS4B, MID1IP1, BAD, DNAJC17, H2AC8, PDIA4, H2AC17, KIF16B,
SCN1B, KLHL15, FKBP2, ARFGAP3, ASPM, NUBPL, CLPTM1, FRMD5, CAPNS1, SLC16A6, ZDHHC1, PGBD5, LDHC, FKBP10, ZNF260, TMEM106C, PRSS16, PODXL2, WIPI1, DHX58, CAP2, ASPSCR1, EIF5A, COL7A1, CHUK,
UBE2Z, SPDYE2, CAB39L, GUF1, ASAP2, MBIP, HSPA4L, RWDD4, DNAJB9, RLIM, TMEM154, STX10, TTC9, PELP1, UBE2C, MRPL19, PRPH2, STIP1, MGMT, VPS54, WSB1, FUT1, NALF2, BCAS1, PRMT7,
GNB2, ZNF682, KLF10, ATP2C1, LY6E, CGREF1, MUCL1, RBM3, CORO7, NDUFAF4, TRIM47, STEAP3, BCL2L12, LCOR, TSPYL5, KLHL13, AURKB, IRS1, LNPK, CDCA7L, H1-2, RHOBTB1, RAC3, ANXA3, CLEC11A,
ZBTB48, MEIG1, H2AC14, ATP6V0A4, CDC45, MAGEE1, ATG4C, ASCL3, PCSK2, VAV3, CXorf38, P2RX5, ZNF594, PCBP2, WSB2, UBE2V2, PRR11, PKIA, SIL1, GORAB, HEATR5A, TRAPPC6A, CAV1, CYP2F1, DDX11L2,
VPS13B, NDRG4, BIRC6, REEP4, SEC16A, LENG1, CDC25C, C1orf52, SERINC1, KICS2, PPM1E, SIRT1, PTGR2, CCPG1, H2BC4, AP3D1, AIMP1, GEM, SEC23A, KRT6A, SET, SSR2, GPS1, SDK1, HOXC6,
SRD5A1, RBM12, L1CAM, AP2A1, TTC19, IGDCC4, CTSD, CLDN3, ZXDA, MTR, EIF5A2, GTSE1, PFKFB3, TBX21, PGM1, PGLYRP2, PLK1, CIRSR, YTHDF3, SEPTIN10, CCDC137, TSLIG3C, POLR3F, BIRC5, LDAF1,
CMTM8, ZBTB24, TMEM231, NAF1, ACOT7, GPANK1, GDAP1, KPNA4, SOAT1, DNAJC3, MLN, AGPAT2, MUC16, CDCA3, PSPH, CDKN2AIP, ALOX15, CCNYL1, RPRD2, TMEM45A, GKN2, CPSF2, BIRC7, SGSM2, VGF,
PEX16, NAP1L2, MANSC1, ITGA2, FUZ, NKRF, MAL2, CCDC3, TSPYL4, ATAD1, CDC37, ADAT2, FFAR2, CNNM3, ZNF879, NUDT3, SNHG32, LSM2, MIR34A, FUS, OMA1, SRSF6, AADAT, ZNF526, VASP,
ACCS, RRAS2, H2BC6, IL17D, AIP, LOC100190986, CCR7, HSPA5, S100A2, MCAM, SLC25A21, RERG, YJU2B, CTDSP2, FBXL19, HYAL3, KIAA0232, CNOT12, LRBA, PPIP5K2, CPSF1, SLC7A11, STXBP5, CDK8, CADPS2,
WFDC1, C2CD2, CD72, CPNE4, HHIPL2, VAT1L, FKBP1B, C9orf78, ANTKMT, PIP5K1A, RLF, LAMP2, ATAD3A, GNPNAT1, WDR36, XAB2, SLITRK6, NUDT1, MANEAL, NCEH1, TOX2, MORN5, FAM120A, PDE4B, PPP1R10

Perturbed factor: CEBPD (DataSet_03_050)
